Organism: Mus musculus
Source: Enrichr library HDSigDB Mouse 2021
Set type: gene signatures collected for Huntington's disease research
Resource: https://www.hdinhd.org/

Genes (118):
- Dhrs2 (dehydrogenase/reductase member 2)
- Pim1 (Pim1, proto-oncogene, serine/threonine kinase)
- Nbl1 (NBL1, DAN family BMP antagonist)
- Cmtm5 (CKLF-like MARVEL transmembrane domain containing 5)
- Ddit3 (DNA-damage inducible transcript 3)
- Pfdn6 (prefoldin subunit 6)
- Cks2 (CDC28 protein kinase regulatory subunit 2)
- Rab33a (RAB33A, member RAS oncogene family)
- Trmt112 (tRNA methyltransferase 11-2)
- Emg1 (EMG1 N1-specific pseudouridine methyltransferase)
- Mrps22 (mitochondrial ribosomal protein S22)
- Fgfr3 (fibroblast growth factor receptor 3)
- Rcn1 (reticulocalbin 1)
- Gstm4 (glutathione S-transferase, mu 4)
- Nde1 (nudE neurodevelopment protein 1)
- Bnip1 (BCL2/adenovirus E1B interacting protein 1)
- Wdr45b (WD repeat domain 45B)
- Ttc9c (tetratricopeptide repeat domain 9C)
- Pim3 (Pim3, proto-oncogene, serine/threonine kinase)
- Siah2 (siah E3 ubiquitin protein ligase 2)
- Khdrbs3 (KH domain containing, RNA binding, signal transduction associated 3)
- Cdk2ap2 (cyclin dependent kinase 2 associated protein 2)
- Clk3 (CDC-like kinase 3)
- H2aj (H2J.A histone)
- Pno1 (partner of NOB1 homolog)
- Lox (lysyl oxidase)
- Bud31 (BUD31 homolog)
- Efnb1 (ephrin B1)
- Ahsa1 (AHA1, activator of heat shock protein ATPase 1)
- Eola1 (endothelium and lymphocyte associated ASCH domain 1)
- Chac1 (ChaC, cation transport regulator 1)
- Fkbp4 (FK506 binding protein 4)
- Dusp5 (dual specificity phosphatase 5)
- Mpc1 (mitochondrial pyruvate carrier 1)
- Pnp (purine-nucleoside phosphorylase)
- Pip4p1 (phosphatidylinositol-4,5-bisphosphate 4-phosphatase 1)
- Ang6 (angiogenin, ribonuclease A family, member 6)
- Pole3 (polymerase (DNA directed), epsilon 3 (p17 subunit))
- Dph2 (DPH2 homolog)
- Cebpa (CCAAT/enhancer binding protein alpha)
- Dbp (D site albumin promoter binding protein)
- Rela (Rela proto-oncogene, NFKB subunit)
- Slc3a2 (solute carrier family 3 (activators of dibasic and neutral amino acid transport), member 2)
- Tssc4 (tumor-suppressing subchromosomal transferable fragment 4)
- Rpl39l (ribosomal protein L39-like)
- Habp4 (hyaluronic acid binding protein 4)
- Cxcr5 (C-X-C motif chemokine receptor 5)
- Prpf3 (pre-mRNA processing factor 3)
- Sf3a1 (splicing factor 3a, subunit 1)
- Gstm5 (glutathione S-transferase, mu 5)
- Polr1h (RNA polymerase I subunit H)
- Klf16 (Kruppel-like transcription factor 16)
- Fdft1 (farnesyl diphosphate farnesyl transferase 1)
- Nr1d1 (nuclear receptor subfamily 1, group D, member 1)
- Yrdc (yrdC domain containing (E.coli))
- Fam72a (family with sequence similarity 72, member A)
- Ddx47 (DEAD box helicase 47)
- Nudt9 (nudix hydrolase 9)
- Stk17b (serine/threonine kinase 17b (apoptosis-inducing))
- Pla2g3 (phospholipase A2, group III)
- Tfeb (transcription factor EB)
- Zfand2a (zinc finger, AN1-type domain 2A)
- Nxt1 (NTF2-related export protein 1)
- Prelid1 (PRELI domain containing 1)
- H2bc18 (H2B clustered histone 18)
- Elk1 (ETS transcription factor ELK1)
- Syf2 (SYF2 homolog, RNA splicing factor (S. cerevisiae))
- Fam135b (family with sequence similarity 135, member B)
- Exosc5 (exosome component 5)
- Scnm1 (sodium channel modifier 1)
- Alg10 (ALG10 alpha-1,2-glucosyltransferase)
- Kif2c (kinesin family member 2C)
- Gstm7 (glutathione S-transferase, mu 7)
- Ccna1 (cyclin A1)
- Impdh2 (inosine monophosphate dehydrogenase 2)
- Rpl36al (ribosomal protein L36A-like)
- Tomm40 (translocase of outer mitochondrial membrane 40)
- Polr2c (polymerase (RNA) II (DNA directed) polypeptide C)
- Inppl1 (inositol polyphosphate phosphatase-like 1)
- Tfb2m (transcription factor B2, mitochondrial)
- Gstm2 (glutathione S-transferase, mu 2)
- Rp9 (retinitis pigmentosa 9 (human))
- Rcn3 (reticulocalbin 3, EF-hand calcium binding domain)
- Cnbp (cellular nucleic acid binding protein)
- Rps13 (ribosomal protein S13)
- Lrrc10b (leucine rich repeat containing 10B)
- Tex14 (testis expressed gene 14 intercellular bridge forming factor)
- Rpl36a (ribosomal protein L36A)
- Nek2 (NIMA (never in mitosis gene a)-related expressed kinase 2)
- Ccdc163 (coiled-coil domain containing 163)
- H2bc6 (H2B clustered histone 6)
- Rsl1d1 (ribosomal L1 domain containing 1)
- Rsl24d1 (ribosomal L24 domain containing 1)
- Pacrgl (PARK2 co-regulated-like)
- Rps19bp1 (ribosomal protein S19 binding protein 1)
- Ppp1r15a (protein phosphatase 1, regulatory subunit 15A)
- Smtn (smoothelin)
- Selenok (selenoprotein K)
- Col9a1 (collagen, type IX, alpha 1)
- Wdr46 (WD repeat domain 46)
- Ppihl (peptidyl prolyl isomerase H like)
- Banf1 (BAF nuclear assembly factor 1)
- Eif1 (eukaryotic translation initiation factor 1)
- Atf4 (activating transcription factor 4)
- Ccdc9 (coiled-coil domain containing 9)
- Anapc10 (anaphase promoting complex subunit 10)
- Atf5 (activating transcription factor 5)
- Nubp2 (nucleotide binding protein 2)
- Snhg9 (small nucleolar RNA host gene 9)
- Ngdn (neuroguidin, EIF4E binding protein)
- Cd82 (CD82 antigen)
- Pole4 (polymerase (DNA-directed), epsilon 4 (p12 subunit))
- Oser1 (oxidative stress responsive serine rich 1)
- Znrd2 (zinc ribbon domain containing 2)
- Tef (thyrotroph embryonic factor)
- Tcp1 (t-complex protein 1)
- Hmgb2 (high mobility group box 2)
- Manf (mesencephalic astrocyte-derived neurotrophic factor)

Gene list: Genes Up-Regulated In HD Vs Control iPSCs After 60 D Of Differentiation GSE109534
Study: GSE109534
